Organism: Homo sapiens
Source: Harmonizome dataset Tahoe Therapeutics Tahoe 100M Perturbation Atlas
Set type: drug perturbation
Association: gene-drug perturbation associations by differential expression of gene following drug perturbation
Measurement: gene expression by RNA-seq

Increased expression (100):
- HSP90B1 (heat shock protein 90 beta family member 1)
- GBE1 (1,4-alpha-glucan branching enzyme 1)
- PRELID2 (PRELI domain containing 2)
- GAPDH (glyceraldehyde-3-phosphate dehydrogenase)
- TTC3 (tetratricopeptide repeat domain 3)
- PKM (pyruvate kinase M1/2)
- HSP90AA1 (heat shock protein 90 alpha family class A member 1)
- ACTG1 (actin gamma 1)
- PDIA3 (protein disulfide isomerase family A member 3)
- GOLGA4 (golgin A4)
- FHIP1A (FHF complex subunit HOOK interacting protein 1A)
- SET (SET nuclear proto-oncogene)
- ZNF638 (zinc finger protein 638)
- PABPC1 (poly(A) binding protein cytoplasmic 1)
- PCBP2 (poly(rC) binding protein 2)
- AKAP9 (A-kinase anchoring protein 9)
- APLP2 (amyloid beta precursor like protein 2)
- NRIP1 (nuclear receptor interacting protein 1)
- RPS6 (ribosomal protein S6)
- LRBA (LPS responsive beige-like anchor protein)
- HIVEP2 (HIVEP zinc finger 2)
- SPAG9 (sperm associated antigen 9)
- AGAP1 (ArfGAP with GTPase domain, ankyrin repeat and PH domain 1)
- P4HB (prolyl 4-hydroxylase subunit beta)
- EIF1 (eukaryotic translation initiation factor 1)
- ERO1A (endoplasmic reticulum oxidoreductase 1 alpha)
- ERBIN (erbb2 interacting protein)
- BBS9 (Bardet-Biedl syndrome 9)
- RPL9 (ribosomal protein L9)
- HELZ (helicase with zinc finger)
- RPS12 (ribosomal protein S12)
- IGF2BP2 (insulin like growth factor 2 mRNA binding protein 2)
- RPS2 (ribosomal protein S2)
- SNX9 (sorting nexin 9)
- TMTC2 (transmembrane O-mannosyltransferase targeting cadherins 2)
- IMMP2L (inner mitochondrial membrane peptidase subunit 2)
- RCOR1 (REST corepressor 1)
- RPL23 (ribosomal protein L23)
- FNDC3B (fibronectin type III domain containing 3B)
- RPS20 (ribosomal protein S20)
- RAD51B (RAD51 paralog B)
- SEC24A (SEC24 homolog A, COPII component)
- SMAD3 (SMAD family member 3)
- TAF15 (TATA-box binding protein associated factor 15)
- PPP1R12A (protein phosphatase 1 regulatory subunit 12A)
- RALGAPA2 (Ral GTPase activating protein catalytic subunit alpha 2)
- PCSK5 (proprotein convertase subtilisin/kexin type 5)
- ZNF292 (zinc finger protein 292)
- GPRC5A (G protein-coupled receptor class C group 5 member A)
- CTNNB1 (catenin beta 1)
- INTS6 (integrator complex subunit 6)
- KTN1 (kinectin 1)
- SEC31A (SEC31 homolog A, COPII component)
- ZSWIM6 (zinc finger SWIM-type containing 6)
- CDCP1 (CUB domain containing protein 1)
- IARS1 (isoleucyl-tRNA synthetase 1)
- SLC35F5 (solute carrier family 35 member F5)
- UPP1 (uridine phosphorylase 1)
- DDIT4 (DNA damage inducible transcript 4)
- SEPTIN7 (septin 7)
- SMC4 (structural maintenance of chromosomes 4)
- TUSC3 (tumor suppressor candidate 3)
- GOLGB1 (golgin B1)
- COG6 (component of oligomeric golgi complex 6)
- SETD5 (SET domain containing 5)
- ANKRD36 (ankyrin repeat domain 36)
- ZCCHC7 (zinc finger CCHC-type containing 7)
- NDRG1 (N-myc downstream regulated 1)
- PTEN (phosphatase and tensin homolog)
- SCFD1 (sec1 family domain containing 1)
- BRD2 (bromodomain containing 2)
- PDXDC1 (pyridoxal dependent decarboxylase domain containing 1)
- YEATS2 (YEATS domain containing 2)
- KDM6A (lysine demethylase 6A)
- MED13 (mediator complex subunit 13)
- OSBPL8 (oxysterol binding protein like 8)
- ZNF207 (zinc finger protein 207)
- ATXN1 (ataxin 1)
- EEF2 (eukaryotic translation elongation factor 2)
- LINGO2 (leucine rich repeat and Ig domain containing 2)
- COPA (coat protein complex I subunit alpha)
- AKAP13 (A-kinase anchoring protein 13)
- MACROD2 (mono-ADP ribosylhydrolase 2)
- YWHAH (tyrosine 3-monooxygenase/tryptophan 5-monooxygenase activation protein eta)
- RPLP1 (ribosomal protein lateral stalk subunit P1)
- BBX (BBX high mobility group box domain containing)
- FBXL20 (F-box and leucine rich repeat protein 20)
- BCKDHB (branched chain keto acid dehydrogenase E1 subunit beta)
- TJP1 (tight junction protein 1)
- FAM13B (family with sequence similarity 13 member B)
- ABTB2 (ankyrin repeat and BTB domain containing 2)
- PHC3 (polyhomeotic homolog 3)
- FBXO11 (F-box protein 11)
- RPS8 (ribosomal protein S8)
- JMJD1C (jumonji domain containing 1C)
- KDM4C (lysine demethylase 4C)
- TRIO (trio Rho guanine nucleotide exchange factor)
- RERE (arginine-glutamic acid dipeptide repeats)
- FNIP1 (folliculin interacting protein 1)
- PCLO (piccolo presynaptic cytomatrix protein)

Decreased expression (100):
- DCBLD2 (discoidin, CUB and LCCL domain containing 2)
- TMSB10 (thymosin beta 10)
- AHNAK (AHNAK nucleoprotein)
- ASPH (aspartate beta-hydroxylase)
- ALCAM (activated leukocyte cell adhesion molecule)
- PTMA (prothymosin alpha)
- MKI67 (marker of proliferation Ki-67)
- TMSB4X (thymosin beta 4 X-linked)
- RHEX (regulator of hemoglobinization and erythroid cell expansion)
- DLC1 (DLC1 Rho GTPase activating protein)
- ITGB8 (integrin subunit beta 8)
- BICD1 (BICD cargo adaptor 1)
- PAX8 (paired box 8)
- DSCAML1 (DS cell adhesion molecule like 1)
- HSPA5 (heat shock protein family A (Hsp70) member 5)
- APP (amyloid beta precursor protein)
- H1-0 (H1.0 linker histone)
- LAMC2 (laminin subunit gamma 2)
- VCAN (versican)
- MT2A (metallothionein 2A)
- TPT1 (tumor protein, translationally-controlled 1)
- PHLDB2 (pleckstrin homology like domain family B member 2)
- LDHA (lactate dehydrogenase A)
- LIMCH1 (LIM and calponin homology domains 1)
- RPL32 (ribosomal protein L32)
- HNRNPA2B1 (heterogeneous nuclear ribonucleoprotein A2/B1)
- POU5F1 (POU class 5 homeobox 1)
- YWHAZ (tyrosine 3-monooxygenase/tryptophan 5-monooxygenase activation protein zeta)
- ENO1 (enolase 1)
- SBF2 (SET binding factor 2)
- LAMA4 (laminin subunit alpha 4)
- ANXA2 (annexin A2)
- CREB5 (cAMP responsive element binding protein 5)
- BRIP1 (BRCA1 interacting DNA helicase 1)
- ARHGAP26 (Rho GTPase activating protein 26)
- SRGAP1 (SLIT-ROBO Rho GTPase activating protein 1)
- KRT7 (keratin 7)
- ITGB1 (integrin subunit beta 1)
- EGR1 (early growth response 1)
- KAZN (kazrin, periplakin interacting protein)
- IGFBP3 (insulin like growth factor binding protein 3)
- CLDN1 (claudin 1)
- MAML2 (mastermind like transcriptional coactivator 2)
- ADAMTS9 (ADAM metallopeptidase with thrombospondin type 1 motif 9)
- TXNRD1 (thioredoxin reductase 1)
- TUBB (tubulin beta class I)
- AHNAK2 (AHNAK nucleoprotein 2)
- ZBTB20 (zinc finger and BTB domain containing 20)
- YWHAB (tyrosine 3-monooxygenase/tryptophan 5-monooxygenase activation protein beta)
- DOCK4 (dedicator of cytokinesis 4)
- CCND1 (cyclin D1)
- DDX5 (DEAD-box helicase 5)
- FIGN (fidgetin, microtubule severing factor)
- ACACA (acetyl-CoA carboxylase alpha)
- CDK12 (cyclin dependent kinase 12)
- DSG2 (desmoglein 2)
- BICC1 (BicC family RNA binding protein 1)
- EZR (ezrin)
- CSDE1 (cold shock domain containing E1)
- PTPRF (protein tyrosine phosphatase receptor type F)
- FRAS1 (Fraser extracellular matrix complex subunit 1)
- EREG (epiregulin)
- NUCKS1 (nuclear casein kinase and cyclin dependent kinase substrate 1)
- TCF12 (transcription factor 12)
- ANKLE2 (ankyrin repeat and LEM domain containing 2)
- NR6A1 (nuclear receptor subfamily 6 group A member 1)
- EIF4A1 (eukaryotic translation initiation factor 4A1)
- HNRNPK (heterogeneous nuclear ribonucleoprotein K)
- SDC4 (syndecan 4)
- TM9SF3 (transmembrane 9 superfamily member 3)
- KRT18 (keratin 18)
- MYL12A (myosin light chain 12A)
- ABCC3 (ATP binding cassette subfamily C member 3)
- ARHGEF10 (Rho guanine nucleotide exchange factor 10)
- HMGA2 (high mobility group AT-hook 2)
- ATP1B1 (ATPase Na+/K+ transporting subunit beta 1)
- SCD (stearoyl-CoA desaturase)
- CALM2 (calmodulin 2)
- SYNE2 (spectrin repeat containing nuclear envelope protein 2)
- TUBA1B (tubulin alpha 1b)
- LITAF (lipopolysaccharide induced TNF factor)
- HNRNPH1 (heterogeneous nuclear ribonucleoprotein H1)
- TNS3 (tensin 3)
- RASA3 (RAS p21 protein activator 3)
- SSH2 (slingshot protein phosphatase 2)
- ADAM10 (ADAM metallopeptidase domain 10)
- ATG7 (autophagy related 7)
- ARHGAP35 (Rho GTPase activating protein 35)
- PSD3 (pleckstrin and Sec7 domain containing 3)
- ACTN4 (actinin alpha 4)
- THSD4 (thrombospondin type 1 domain containing 4)
- ANKRD10 (ankyrin repeat domain 10)
- HDLBP (high density lipoprotein binding protein)
- SEMA3C (semaphorin 3C)
- NDUFAF2 (NADH:ubiquinone oxidoreductase complex assembly factor 2)
- LMNA (lamin A/C)
- ZFP36L1 (ZFP36 like 1 zinc finger CCCH-type)
- DOCK3 (dedicator of cytokinesis 3)
- DPP4 (dipeptidyl peptidase 4)
- ARHGAP29 (Rho GTPase activating protein 29)

Gene set: Lenalidomide (hemihydrate)_HEC-1-A
Lenalidomide (hemihydrate) perturbation in HEC-1-A cell line (Tahoe Therapeutics)
